CRCGN017_MCF10A.TP53.M_24H:M12
Homo sapiens, Harmonizome dataset Carcinogenome Chemical Perturbation Carcinogenicity Signatures

styrene 10.98 um perturbation at 24 h in MCF10A.TP53.M (Carcinogenome)

Set type: small molecule perturbation
Association: gene-small molecule perturbation associations by differential expression of gene following small molecule perturbation
Measurement: gene expression by L1000 assay

Increased expression (9):
KIF5C, ADGRE5, CNRIP1, TOMM34, TIMM17B, VPS28, NFATC3, PRKX, SYNGAP1

Decreased expression (9):
- TSPAN4 (tetraspanin 4)
- BASP1 (brain abundant membrane attached signal protein 1)
- HMG20B (high mobility group 20B)
- CD320 (CD320 molecule)
- DCK (deoxycytidine kinase)
- GDF15 (growth differentiation factor 15)
- HIF1A (hypoxia inducible factor 1 subunit alpha)
- CD81 (CD81 molecule)
- PIK3C2B (phosphatidylinositol-4-phosphate 3-kinase catalytic subunit type 2 beta)
